# Vinyl-Toluene

Organism: Homo sapiens
Source: Enrichr library LINCS L1000 Chem Pert Consensus Sigs
Set type: genes differentially expressed after treatment with a drug or compound
Resource: https://maayanlab.cloud/sigcom-lincs/#/Download

Up-regulated or higher (248):
ABCA3, ACAA1, ACOT9, ACSF2, ACTA2, ADGRF5, AIF1, AKAP12, ALDH3A2, AMDHD2, APBB2, APOBEC3B, AQP3, AQP4, ARG2, ARHGAP29, ARHGDIB, ARHGEF3, ARHGEF6, ARL3, ASCL1, ASPN, ATP6V1D, ATXN1, AUTS2,
BARD1, BCAT1, BDH2, BPHL, BRD3OS, C3AR1, CANT1, CBX1, CCN1, CCN2, CCNB2, CD14, CD74, CD9, CDC42, CDC42EP4, CDCA4, CHCHD2, CHL1, CHST15, CLEC2B, CLEC3B, CLIC5, CLN5, CNN3,
COG7, COL1A2, COL3A1, COL5A2, COL6A3, COTL1, CPM, CROT, CST6, CTBP2, CX3CR1, CXCL14, CYBRD1, CYP1A1, CYP1B1, CYP4B1, DAXX, DEGS1, DIO2, DKK1, DPT, DYNLT1, E2F2, EDNRA, EIF4G1,
ENPP1, EPCAM, ERGIC3, ESR1, EVA1B, F3, FASTKD5, FBLN5, FBN1, FCGBP, FERMT2, FSTL1, GIMAP4, GIMAP6, GJA1, GLTP, GMFG, GNAQ, GOLM1, GPD1L, GPRC5A, GTF3C4, GYG1, HLA-B, HLA-DRA,
HMGN2, HOPX, HOXC10, HSPA8, IBSP, ICAM2, ID3, IFI27, IFI44, IFI44L, IFI6, IFIT1, IFIT3, IFIT5, IFITM2, IGF2BP3, IL11RA, IL17RB, INPP4B, ISG15, ITGAM, ITM2A, KCTD12, KIF20A, KRT15,
LAMA2, LAPTM4B, LAPTM5, LGALS3, LHFPL6, LMO4, LRRC17, LRRN3, LYRM2, MAFB, MAGT1, MALL, MAPK13, MARCKS, MATN2, MECOM, MED6, MEIS1, MGP, MICAL2, MINDY1, MKNK1, MNAT1, MRPL20, MSN,
MSX1, MT1E, MT1F, MT1X, MTUS1, MXRA5, MYBPC1, NAP1L1, NEFH, NEFM, NKX2-1, NOTCH1, NR3C1, NRIP3, NRN1, NTRK2, NVL, OAS1, OAS3, OGFRL1, OGN, PAPSS2, PBX3, PCDH9, PCNA,
PCOLCE2, PCP4, PDGFC, PDGFD, PDGFRL, PEBP1, PEG3, PELI2, PLIN3, PLS3, PLSCR3, PODXL, POLR1D, POSTN, PRPF4, PRR15L, PSMB7, PSMC1, PTH1R, PUDP, RASSF2, RASSF4, RBM3, RFC5, RFTN1,
RGCC, RIN2, RORA, RPS4Y1, S100A2, SAT1, SCAND1, SCGB1D2, SCGB2A1, SCGB2A2, SFRP4, SIRT3, SIX1, SMURF2, SNX11, SOX9, SPAG16, SPARC, SPARCL1, SPIN1, SPINK5, SRPX, SSBP2, STK10, SULT1E1,
TACC1, TAF9B, TGIF2, THBS4, TIAM1, TLR4, TLR5, TMEM9B, TNFSF10, TNNT1, TOM1L1, TRAPPC3, TREM1, TRIM8, TRMT5, TSC22D3, TUBA1A, TUBB6, TXN, WBP1L, YWHAB, ZBTB16, ZFP36L1

Down-regulated or lower (246):
SLC20A1, PRKCSH, LGALS4, SMARCA5, GPNMB, CUX2, PRKACB, TRAF5, FXYD3, HYOU1, SOX10, SINHCAF, LUC7L3, SPINK1, SMAGP, GRIA2, ACADVL, SLC6A8, DAB2, MAN2C1, BEX1, CLIP3, DUOX2, SLC30A1, HK2,
MCOLN1, UPF3B, ADM, PLPP2, KYNU, SLC2A1, PTPRD, SLC4A2, EPHB6, PROM1, ANXA4, ORM1, SLC7A5, TMEM158, CREB3L2, TKT, RTN1, G0S2, MINK1, LMNB2, FCER1A, CEMIP, NR1H4, APOB, PRPF8,
REG1A, NETO2, PLAU, FEZ1, MMP12, ALDH2, HP, CEBPB, UGT2B28, CXCL5, DPAGT1, S100A8, DNAJC6, ATP2A3, APOD, PERP, GOLT1B, UBR4, EDEM1, WDR13, MMP8, MAMLD1, SLC38A2, MAN1A1, GCC2,
VSNL1, STUB1, HSD17B2, KMO, MFGE8, TARBP1, OLFM4, COMT, CRIP2, KRT19, GPX2, PNKP, PDZRN3, MYRF, CHGB, TFF1, LGR5, ACO2, CHI3L1, CXCL8, LCN2, GSE1, RARRES1, LBP, SLC38A1,
RND3, EPS8L3, S100A12, ATP5F1D, ENO2, MAGEA3, CXCL6, OSBPL10, CDHR1, SGK1, ASNS, BHLHE41, NRIP1, ABHD6, SLC67A1, SLC3A1, ALX1, RNF128, RANBP2, CHMP4A, CXCL1, MMP3, APOA1, MYDGF, CHAC1,
NDUFS7, NUDT9, ALDH3A1, ENPP2, LRP8, MOCOS, SETBP1, RGS13, GOLGA8A, KYAT3, HMG20B, GATM, SRPRA, QPCT, GSTT1, CDH18, CSK, ANXA13, SERPINE1, TNC, ST18, ATF3, PXDC1, SATB2, INA,
DUSP2, IPO13, VDAC1, CXCL3, ANKRD12, KMT2A, KIAA0930, DNAJA3, LAMA3, DNAJB6, SEL1L3, CXCL13, ARMCX1, WNT5A, SCAMP5, IL1R1, NTS, CLCN3, NNMT, BCL11A, PDZK1IP1, NRCAM, CBS, G6PD, ELANE,
KIF5C, KDM5D, BICC1, SPON2, ABCC5, ZYX, RNF130, IDO1, L1CAM, SLCO4A1, DHRS2, SH3GL3, TM4SF4, CYCS, PRAME, SPG11, HLA-DMA, SLC19A2, GALNT12, ADAM28, VLDLR, ROBO1, TGM2, RCHY1, CSNK1A1,
CXCL2, AKR1B10, MZB1, PPP1R3C, P3H2, CDC20, FSCN1, TECR, PLXNA3, TPP1, CD200, CEP57, ATP10B, ACSL4, LPXN, HYAL1, ABCB6, POU2AF1, APOL1, ADO, TCN1, LPAR2, KCNN4, ASPH, TSPAN13,
CD38, USO1, WEE1, KDM3A, S100A9, OSBPL1A, MFSD12, CCL20, SH3BGRL3, CCL19, TGFBI, TRIB3, PYGB, KRT8, PSCA, EPHA2, MAGEA6, NEO1, MDFIC, NPTX2, NPAS2
